Organism: Mus musculus (genes given as human orthologs)
Source: ChEA3 benchmark signatures
Content: genes that go up after a single transcription factor is knocked out, knocked down or overexpressed (GEO study)

Genes (227):
IL7R, SPN, NDUFV3, GRAMD1A, SH3BGRL3, DAP, RPS7, SNRPE, ATP2B1, RPL22L1, IFITM3, STK4, EFHD2, S100A8, RACK1, SNRK, COPS9, HMGB1, SNORD104, FXYD5, CLEC2D, TMEM176B, PCBP2, GZMA, EIF3K,
PCNA, ATP1B3, WAS, NDUFA3, RPL38, RPL7, NUP210, FYB1, BTG2, FOS, CRIP1, PRR13, PPP1CA, TKT, ARPC3, CNN2, HNRNPUL1, RPL23, S100A11, ACTN2, RPL12, FYN, YBX1, LGALS1, ATP6V0E1,
KLF2, LCP1, RPL36AL, RPL41, CXCR6, CRLF3, ACTG1, ATP5F1E, MYH9, ARL4C, S100A4, CD7, HIGD2A, RPL28, IQGAP1, DAZAP2, PPP1CC, MYL6, THY1, RPL35, DNAJC15, ATP5PB, MACROH2A1, MNDA, TOMM20,
UQCC5, PPP1R18, SLC25A5, LGALS3, SELPLG, CHMP4B, GLTP, NFATC3, RPS28, IQGAP2, TBC1D10C, LSP1, CCL5, IFITM2, DDIT4, SNHG8, RNF166, SARAF, RPLP2, SP1, MICAL1, RPS24, SRRM2, DDX3X, GIMAP4,
VTI1B, ATP5F1B, RPS17, DPYSL2, EEF1A1, ATP5F1C, RPL6, S100A6, ABLIM1, G3BP2, RPL18A, FAU, DDX6, GABARAP, CTSW, PFN1, ARHGDIB, SHKBP1, IL18R1, RPL32, MAN2C1, TMSB10, RUNX2, FLNA, ITGB7,
IGFBP4, CD52, TMEM176A, IFITM1, IFNG, RPL36, S1PR4, EIF3E, RPL4, PRKCQ, RPS29, PABPC1, SNRPG, RINL, UCP2, CD3E, ARPC1B, RPL11, CD28, CAPNS1, SEMA4F, REXO2, RPLP1, HSPA1B, STK10,
DGKA, JARID2, COTL1, CCR6, DTX1, EMP3, SELENOW, SPTSSA, CFL1, RPS15, TMEM71, RAC2, SORL1, FTH1, ITGAL, LCK, DOCK2, CD3D, TOX2, ARPC2, S100A9, PAM16, GPSM3, TRMT112, CD96,
SF3B1, COX7A2, CSDE1, LDHA, RPS4X, NKG7, AKNA, PRKACB, SLC44A2, TMSB4X, ACTR2, IKZF1, ARL6IP1, EEF2, RPS23, COX6A1, NACA, EIF3H, TCF7, BTG1, ID2, ARPC5, RASA3, RPS25, RPS21,
EHD3, TAGLN2, LAT, RPL36A, PDE3B, EIF3A, RPL21, RPL10, CD48, TOMM6, CORO7, ADGRE5, ACTB, RPS5, PRPF19, ERO1A, UBC, CCNL1, ATP5MC3, RPS15A, CXCR3, GRK6, DAD1, CORO1A, RPLP0,
LPXN, RPL37A

Experiment: FOXP3 ABLATION MOUSE GSE6681 CREEDSID GENE 91 UP
